Gene list: YWHAB
Organism: Homo sapiens
Source: Harmonizome dataset CM4AI KOLF21J CRISPRi Gene Perturbation Atlas
Set type: gene perturbation
Association: gene-gene perturbation associations by differential expression of gene A following perturbation of gene B
Measurement: gene expression by RNA-seq
tyrosine 3-monooxygenase/tryptophan 5-monooxygenase activation protein, beta. This gene encodes a protein belonging to the 14-3-3 family of proteins, members of which mediate signal transduction by binding to phosphoserine-containing proteins. This highly conserved protein family is found in both plants and mammals. The encoded protein has been shown to interact with RAF1 and CDC25 phosphatases, suggesting that it may play a role in linking mitogenic signaling and the cell cycle machinery. Two transcript variants, which encode the same protein, have been identified for this gene. [provided by RefSeq, Jul 2008] (NCBI Entrez Gene Database, 7529)

Increased expression (192):
ERVFRD-1, SLC5A1, FGD2, GPR55, ROBO4, HTR5A, NANOS2, HCRTR1, FABP1, DNASE1L3, SLC6A4, NYAP2, CLDN9, KLHL30, KLHL33, ACOT4, USH1G, KLHL34, TUFM, FAM187B, EGFLAM, ADIPOQ, CD163, LRRC56, MTTP,
PAX2, GDNF, OLFM4, EML1, TRIM77, BSX, F7, PSMC3, CABS1, MGAM2, NDST4, TMEM244, HGF, HORMAD1, PNMA5, TOMM20L, PEAR1, OSR2, GNAT3, CIMIP1, PTH1R, AVPR1B, PNLIPRP3, RD3, ASB11,
SMLR1, BDKRB1, COXFA4L2, TTR, ERVW-1, FYB1, TEKTL1, ZC3H11C, SMIM47, FAM240C, H2BC12L, H3C15, CBY2, CHCT1, SMIM38, ARMCX5-GPRASP2, SAMD9L, CCR1, NPFF, PIWIL3, C1QL2, SIM2, CYP3A4, UROC1, CKM,
AXDND1, CCR4, S100G, OSTN, UBE2QL1, SDR16C5, LTB, ROPN1, OOSP2, IL1R2, CLEC17A, TACR2, OR6C6, LCN12, GBA3, BPIFB4, KCNF1, SPATA4, SH2D4B, DRD2, PCDHGA3, PCDHGA2, SHISA8, CYP1A1, CPSF4L,
BTNL3, DES, SMIM22, MPC1L, FNDC1, LRRC43, SUPT20HL1, NLRC3, KLHL1, EVPLL, LMOD2, IP6K3, IBSP, LGALS12, C1orf105, SHANK3, PPP1R27, CLEC18A, CFI, TP63, RBM24, ITGB3, VWA3B, DSC1, SLC22A24,
RAB40AL, SPRED2, PTPN20, FGR, AICDA, ITGA8, NUTM2F, S100A2, IL33, IL17B, NLRP9, IL23R, SPINK13, COPZ2, CD22, PTGS2, RBP4, GALR2, VCX, SPACA5, ZNF569, SPDEF, TGM3, NNMT, CD8A,
FEZF2, SFMBT2, SMIM5, ACSM4, ACKR1, TWIST1, EPX, CETP, MLC1, CHAT, RIMBP3C, TRPM5, OC90, PSMB9, DNAJC2, REV1, ATP5PB, XPOT, ANP32B, RYR1, TTK, TRIM33, SLC39A11, LIPA, DNAI7,
NDUFS1, TRIP12, HOPX, JAML, ZFYVE21, PRPF38B, SERF1B, C10orf88, GRM1, TNKS2, SYT17, PRDX3, EPS8L1, UBE3C, VPS53, CDIN1, MICA

Decreased expression (96):
YWHAB, BATF2, OVOL1, APOL2, LCP1, FMO3, PCP4L1, PRLR, HTR3E, TMEM217, DNAJB11, TMEM121, CFAP58, NMUR1, ZAR1L, MISP, SPN, FGFR4, GARIN1A, ATP10B, GLUD2, CFAP47, CHI3L2, CAPN14, HRH1,
SLC15A2, SLC13A3, MEI1, SPATA22, FAM221B, TBC1D26, ADCY4, RNF144A, ID2, TXNDC17, FAM234B, ZNF524, IGDCC3, GMPR2, PRPH2, YPEL5, COL23A1, POC5, ASPM, LRRC39, DHX16, LRRC59, PCED1B, IL18, MFGE8,
ING4, CELSR1, KHK, STX12, METTL25, DENND6A, ETV5, SYF2, TINAGL1, CDC16, PRPF38A, VDR, MIXL1, FTSJ3, ZNF618, RBL2, PLXDC1, FBLN7, PGLYRP1, C1orf53, FADS2, LTBP1, MARCHF11, CALN1, GIT2,
CDC42SE1, SPA17, MAPK8IP3, CD101, KCNJ11, PLA2G6, GNAI1, CAP1, DCDC1, CCL2, CD300A, ZXDB, SRA1, VPS18, CRLS1, SPICE1, CFAP298, KIF13A, SIRT6, COL4A2, TSTD2
